# Bicalutamide_NCI-H2347

Organism: Homo sapiens
Source: Harmonizome dataset Tahoe Therapeutics Tahoe 100M Perturbation Atlas
Set type: drug perturbation
Association: gene-drug perturbation associations by differential expression of gene following drug perturbation
Measurement: gene expression by RNA-seq

Bicalutamide perturbation in NCI-H2347 cell line (Tahoe Therapeutics)

Increased expression (100):
- NDRG1 (N-myc downstream regulated 1)
- VEGFA (vascular endothelial growth factor A)
- EEF1A1 (eukaryotic translation elongation factor 1 alpha 1)
- FTH1 (ferritin heavy chain 1)
- MSN (moesin)
- SDC4 (syndecan 4)
- TPM3 (tropomyosin 3)
- PLOD2 (procollagen-lysine,2-oxoglutarate 5-dioxygenase 2)
- ARRDC3 (arrestin domain containing 3)
- LAMC2 (laminin subunit gamma 2)
- MYH9 (myosin heavy chain 9)
- ELL2 (elongation factor for RNA polymerase II 2)
- HSPA8 (heat shock protein family A (Hsp70) member 8)
- APLP2 (amyloid beta precursor like protein 2)
- TXNIP (thioredoxin interacting protein)
- MYO5B (myosin VB)
- EZR (ezrin)
- GLS2 (glutaminase 2)
- GAPDH (glyceraldehyde-3-phosphate dehydrogenase)
- NR3C1 (nuclear receptor subfamily 3 group C member 1)
- VGLL3 (vestigial like family member 3)
- KHDRBS3 (KH RNA binding domain containing, signal transduction associated 3)
- RPL3 (ribosomal protein L3)
- FHIP1A (FHF complex subunit HOOK interacting protein 1A)
- DSPP (dentin sialophosphoprotein)
- BRD2 (bromodomain containing 2)
- ANO6 (anoctamin 6)
- PPP1R15A (protein phosphatase 1 regulatory subunit 15A)
- LAMC1 (laminin subunit gamma 1)
- BNIP3L (BCL2 interacting protein 3 like)
- CD44 (CD44 molecule (IN blood group))
- PRAG1 (PEAK1 related, kinase-activating pseudokinase 1)
- SOD2 (superoxide dismutase 2)
- HIVEP2 (HIVEP zinc finger 2)
- ATP2B4 (ATPase plasma membrane Ca2+ transporting 4)
- ITGA2 (integrin subunit alpha 2)
- RNF19A (ring finger protein 19A, RBR E3 ubiquitin protein ligase)
- RPS12 (ribosomal protein S12)
- PGBD5 (piggyBac transposable element derived 5)
- ADM (adrenomedullin)
- TUFT1 (tuftelin 1)
- PTK2B (protein tyrosine kinase 2 beta)
- DTNA (dystrobrevin alpha)
- FHIT (fragile histidine triad diadenosine triphosphatase)
- UGCG (UDP-glucose ceramide glucosyltransferase)
- SLC2A1 (solute carrier family 2 member 1)
- MCL1 (MCL1 apoptosis regulator, BCL2 family member)
- BNIP3 (BCL2 interacting protein 3)
- MKI67 (marker of proliferation Ki-67)
- NPM1 (nucleophosmin 1)
- RYBP (RING1 and YY1 binding protein)
- RPS2 (ribosomal protein S2)
- EEF1G (eukaryotic translation elongation factor 1 gamma)
- ANXA1 (annexin A1)
- PRPF38B (pre-mRNA processing factor 38B)
- SFTPA2 (surfactant protein A2)
- ITGAV (integrin subunit alpha V)
- P4HB (prolyl 4-hydroxylase subunit beta)
- SRSF5 (serine and arginine rich splicing factor 5)
- HOMER2 (homer scaffold protein 2)
- PCM1 (pericentriolar material 1)
- HSPA9 (heat shock protein family A (Hsp70) member 9)
- POTEF (POTE ankyrin domain family member F)
- AKAP12 (A-kinase anchoring protein 12)
- CRYBG3 (crystallin beta-gamma domain containing 3)
- KIAA1217 (KIAA1217)
- KDM7A (lysine demethylase 7A)
- NCEH1 (neutral cholesterol ester hydrolase 1)
- SPTAN1 (spectrin alpha, non-erythrocytic 1)
- MYL6 (myosin light chain 6)
- CTSB (cathepsin B)
- BCLAF1 (BCL2 associated transcription factor 1)
- CCNL1 (cyclin L1)
- YBX1 (Y-box binding protein 1)
- DOCK5 (dedicator of cytokinesis 5)
- EHBP1L1 (EH domain binding protein 1 like 1)
- HPCAL1 (hippocalcin like 1)
- PELI1 (pellino E3 ubiquitin protein ligase 1)
- VMP1 (vacuole membrane protein 1)
- RALB (RAS like proto-oncogene B)
- AHNAK (AHNAK nucleoprotein)
- MGAT5 (alpha-1,6-mannosylglycoprotein 6-beta-N-acetylglucosaminyltransferase)
- ELF3 (E74 like ETS transcription factor 3)
- RAD51B (RAD51 paralog B)
- SACK1B (scaffolding CK1 anchoring protein B)
- STK17B (serine/threonine kinase 17b)
- HMGN2 (high mobility group nucleosomal binding domain 2)
- ABTB2 (ankyrin repeat and BTB domain containing 2)
- JARID2 (jumonji and AT-rich interaction domain containing 2)
- PPARD (peroxisome proliferator activated receptor delta)
- ASAP1 (ArfGAP with SH3 domain, ankyrin repeat and PH domain 1)
- ARHGAP26 (Rho GTPase activating protein 26)
- TMA7 (translation machinery associated 7 homolog)
- SEPTIN9 (septin 9)
- NPTN (neuroplastin)
- ITGA6 (integrin subunit alpha 6)
- TMF1 (TATA element modulatory factor 1)
- ANXA11 (annexin A11)
- RYR2 (ryanodine receptor 2)
- SLK (STE20 like kinase)

Decreased expression (100):
- FN1 (fibronectin 1)
- PTMA (prothymosin alpha)
- HSPA5 (heat shock protein family A (Hsp70) member 5)
- ACTG1 (actin gamma 1)
- TMSB10 (thymosin beta 10)
- LIMCH1 (LIM and calponin homology domains 1)
- NPEPPS (aminopeptidase puromycin sensitive)
- LMO7 (LIM domain 7)
- TMSB4X (thymosin beta 4 X-linked)
- LPP (LIM domain containing preferred translocation partner in lipoma)
- CCND1 (cyclin D1)
- TM4SF1 (transmembrane 4 L six family member 1)
- TPT1 (tumor protein, translationally-controlled 1)
- STRN3 (striatin 3)
- TOP1 (DNA topoisomerase I)
- ALCAM (activated leukocyte cell adhesion molecule)
- ZFAND3 (zinc finger AN1-type containing 3)
- FNDC3B (fibronectin type III domain containing 3B)
- PGK1 (phosphoglycerate kinase 1)
- CD2AP (CD2 associated protein)
- SLC38A1 (solute carrier family 38 member 1)
- FUT8 (fucosyltransferase 8)
- AP3B1 (adaptor related protein complex 3 subunit beta 1)
- ARF1 (ARF GTPase 1)
- SCD (stearoyl-CoA desaturase)
- ARID4B (AT-rich interaction domain 4B)
- RAD21 (RAD21 cohesin complex component)
- SAMD4A (sterile alpha motif domain containing 4A)
- SH3KBP1 (SH3 domain containing kinase binding protein 1)
- ERO1A (endoplasmic reticulum oxidoreductase 1 alpha)
- ARHGAP29 (Rho GTPase activating protein 29)
- CANX (calnexin)
- HMGA1 (high mobility group AT-hook 1)
- ITCH (itchy E3 ubiquitin protein ligase)
- RAB1A (RAB1A, member RAS oncogene family)
- GNAS (GNAS complex locus)
- TMEM123 (transmembrane protein 123)
- ATP1B1 (ATPase Na+/K+ transporting subunit beta 1)
- CAPN2 (calpain 2)
- KDM3A (lysine demethylase 3A)
- RPL35A (ribosomal protein L35a)
- CNOT2 (CCR4-NOT transcription complex subunit 2)
- RPL34 (ribosomal protein L34)
- SMURF2 (SMAD specific E3 ubiquitin protein ligase 2)
- S100A6 (S100 calcium binding protein A6)
- SQSTM1 (sequestosome 1)
- TRIO (trio Rho guanine nucleotide exchange factor)
- TMEM263 (transmembrane protein 263)
- LMAN1 (lectin, mannose binding 1)
- TTC3 (tetratricopeptide repeat domain 3)
- HDLBP (high density lipoprotein binding protein)
- S100A10 (S100 calcium binding protein A10)
- ERBIN (erbb2 interacting protein)
- EXT1 (exostosin glycosyltransferase 1)
- HSP90B1 (heat shock protein 90 beta family member 1)
- HSP90AA1 (heat shock protein 90 alpha family class A member 1)
- ARL6IP1 (ARL6 interacting reticulophagy regulator 1)
- SACK1A (scaffolding CK1 anchoring protein A)
- UBE2D3 (ubiquitin conjugating enzyme E2 D3)
- KRT7 (keratin 7)
- GARS1 (glycyl-tRNA synthetase 1)
- F3 (coagulation factor III, tissue factor)
- PARP14 (poly(ADP-ribose) polymerase family member 14)
- SEC31A (SEC31 homolog A, COPII component)
- EIF1 (eukaryotic translation initiation factor 1)
- SLMAP (sarcolemma associated protein)
- MARCHF6 (membrane associated ring-CH-type finger 6)
- ISG15 (ISG15 ubiquitin like modifier)
- LMNA (lamin A/C)
- CALU (calumenin)
- COPB2 (coat protein complex I subunit beta 2)
- TPM4 (tropomyosin 4)
- ANXA2 (annexin A2)
- RPS24 (ribosomal protein S24)
- KMT2E (lysine methyltransferase 2E (inactive))
- JMJD1C (jumonji domain containing 1C)
- RRBP1 (ribosome binding protein 1)
- NF1 (neurofibromin 1)
- GFPT1 (glutamine--fructose-6-phosphate transaminase 1)
- KDM5B (lysine demethylase 5B)
- KCNQ5 (potassium voltage-gated channel subfamily Q member 5)
- LY6E (lymphocyte antigen 6 family member E)
- PPP2R5E (protein phosphatase 2 regulatory subunit B'epsilon)
- PDLIM5 (PDZ and LIM domain 5)
- HNRNPU (heterogeneous nuclear ribonucleoprotein U)
- DLG1 (discs large MAGUK scaffold protein 1)
- ZNF207 (zinc finger protein 207)
- GOLGA4 (golgin A4)
- MYO6 (myosin VI)
- MAP4 (microtubule associated protein 4)
- HNRNPH1 (heterogeneous nuclear ribonucleoprotein H1)
- KMT2C (lysine methyltransferase 2C)
- MAP4K5 (mitogen-activated protein kinase kinase kinase kinase 5)
- RALGPS2 (Ral GEF with PH domain and SH3 binding motif 2)
- KPNB1 (karyopherin subunit beta 1)
- PJA2 (praja ring finger ubiquitin ligase 2)
- PARD3 (par-3 family cell polarity regulator)
- CAVIN1 (caveolae associated protein 1)
- COPA (coat protein complex I subunit alpha)
- MKLN1 (muskelin 1)
